Set: LJP008 HT29 24H-CGP-60474-3.33
Species: Homo sapiens
Database: Enrichr library LINCS L1000 Chem Pert
Set type: genes differentially expressed after treatment with a drug or compound
Resource: https://clue.io/

Up-regulated or higher (87):
- PSPH (phosphoserine phosphatase)
- DFFB (DNA fragmentation factor subunit beta)
- GSN (gelsolin)
- RAMP1 (receptor activity modifying protein 1)
- EPCAM (epithelial cell adhesion molecule)
- CLU (clusterin)
- HPRT1 (hypoxanthine phosphoribosyltransferase 1)
- POLR2E (RNA polymerase II, I and III subunit E)
- EGR1 (early growth response 1)
- G0S2 (G0/G1 switch 2)
- BAD (BCL2 associated agonist of cell death)
- SAT1 (spermidine/spermine N1-acetyltransferase 1)
- HLA-DQA1 (major histocompatibility complex, class II, DQ alpha 1)
- FOS (Fos proto-oncogene, AP-1 transcription factor subunit)
- COL18A1 (collagen type XVIII alpha 1 chain)
- NIBAN1 (niban apoptosis regulator 1)
- CKAP4 (cytoskeleton associated protein 4)
- HIP1 (huntingtin interacting protein 1)
- UCHL1 (ubiquitin C-terminal hydrolase L1)
- CLIC3 (CLIC family member 3)
- ZSCAN18 (zinc finger and SCAN domain containing 18)
- CCN2 (cellular communication network factor 2)
- SPINT2 (serine peptidase inhibitor, Kunitz type 2)
- RPS4Y1 (ribosomal protein S4 Y-linked 1)
- TUSC3 (tumor suppressor candidate 3)
- NR4A2 (nuclear receptor subfamily 4 group A member 2)
- LOX (lysyl oxidase)
- CPQ (carboxypeptidase Q)
- PRKAR2B (protein kinase cAMP-dependent type II regulatory subunit beta)
- FKBP5 (FKBP prolyl isomerase 5)
- CRIP2 (cysteine rich protein 2)
- ADD3 (adducin 3)
- CITED2 (Cbp/p300 interacting transactivator with ED-rich tail 2)
- NLRP2 (NLR family pyrin domain containing 2)
- MDFIC (MyoD family inhibitor domain containing)
- IDS (iduronate 2-sulfatase)
- MAP4K4 (mitogen-activated protein kinase kinase kinase kinase 4)
- TYROBP (transmembrane immune signaling adaptor TYROBP)
- THBS4 (thrombospondin 4)
- FOSB (FosB proto-oncogene, AP-1 transcription factor subunit)
- PEG3 (paternally expressed 3)
- RBP1 (retinol binding protein 1)
- PSMD9 (proteasome 26S subunit, non-ATPase 9)
- ALCAM (activated leukocyte cell adhesion molecule)
- PTGS1 (prostaglandin-endoperoxide synthase 1)
- BSPRY (B-box and SPRY domain containing)
- CADM1 (cell adhesion molecule 1)
- BACE2 (beta-secretase 2)
- MEIS1 (Meis homeobox 1)
- ASPN (asporin)
- PERP (p53 apoptosis effector related to PMP22)
- CTSB (cathepsin B)
- AQP1 (aquaporin 1 (Colton blood group))
- CCN1 (cellular communication network factor 1)
- HLA-DPA1 (major histocompatibility complex, class II, DP alpha 1)
- R3HDM4 (R3H domain containing 4)
- BBLN (bublin coiled coil protein)
- TGFA (transforming growth factor alpha)
- TMEM47 (transmembrane protein 47)
- ISG15 (ISG15 ubiquitin like modifier)
- LOC339290
- NR4A1 (nuclear receptor subfamily 4 group A member 1)
- MX1 (MX dynamin like GTPase 1)
- MXRA7 (matrix remodeling associated 7)
- TMSB15A (thymosin beta 15A)
- NR1H2 (nuclear receptor subfamily 1 group H member 2)
- MMP9 (matrix metallopeptidase 9)
- PLAU (plasminogen activator, urokinase)
- CRISP3 (cysteine rich secretory protein 3)
- PRPF4 (pre-mRNA splicing tri-snRNP complex factor PRPF4)
- F11R (F11 receptor)
- LMO4 (LIM domain only 4)
- AGT (angiotensinogen)
- STC1 (stanniocalcin 1)
- BEX4 (brain expressed X-linked 4)
- COL5A2 (collagen type V alpha 2 chain)
- ECM1 (extracellular matrix protein 1)
- DUSP1 (dual specificity phosphatase 1)
- NR3C1 (nuclear receptor subfamily 3 group C member 1)
- ARPC4 (actin related protein 2/3 complex subunit 4)
- NUCB1 (nucleobindin 1)
- CLDN10 (claudin 10)
- MYL6B (myosin light chain 6B)
- IFITM1 (interferon induced transmembrane protein 1)
- ISYNA1 (inositol-3-phosphate synthase 1)
- NRCAM (neuronal cell adhesion molecule)
- GLUL (glutamate-ammonia ligase)

Down-regulated or lower (85):
- ADAM10 (ADAM metallopeptidase domain 10)
- AKR1B10 (aldo-keto reductase family 1 member B10)
- ANKRD27 (ankyrin repeat domain 27)
- ATP1B1 (ATPase Na+/K+ transporting subunit beta 1)
- B4GALT1 (beta-1,4-galactosyltransferase 1)
- BLCAP (BLCAP apoptosis inducing factor)
- BTBD3 (BTB domain containing 3)
- BUB3 (BUB3 mitotic checkpoint protein)
- CA12 (carbonic anhydrase 12)
- CCNA2 (cyclin A2)
- CCNB2 (cyclin B2)
- CCT5 (chaperonin containing TCP1 subunit 5)
- CD164 (CD164 molecule)
- CD58 (CD58 molecule)
- CDC20 (cell division cycle 20)
- CDC25B (cell division cycle 25B)
- CEACAM5 (CEA cell adhesion molecule 5)
- CLTC (clathrin heavy chain)
- DDX10 (DEAD-box helicase 10)
- DDX3X (DEAD-box helicase 3 X-linked)
- DHRS2 (dehydrogenase/reductase 2)
- EEF1D (eukaryotic translation elongation factor 1 delta)
- EIF6 (eukaryotic translation initiation factor 6)
- ERBB2 (erb-b2 receptor tyrosine kinase 2)
- ETS2 (ETS proto-oncogene 2, transcription factor)
- FASTKD5 (FASTK mitochondrial RNA regulator 5)
- FERMT1 (FERM domain containing kindlin 1)
- GINS1 (GINS complex subunit 1)
- GPSM2 (G protein signaling modulator 2)
- HNRNPA2B1 (heterogeneous nuclear ribonucleoprotein A2/B1)
- HOXA10 (homeobox A10)
- HSPA8 (heat shock protein family A (Hsp70) member 8)
- IDH3B (isocitrate dehydrogenase (NAD(+)) 3 non-catalytic subunit beta)
- IDI1 (isopentenyl-diphosphate delta isomerase 1)
- IGHD (immunoglobulin heavy constant delta)
- IGHM (immunoglobulin heavy constant mu)
- IGKV1-5 (immunoglobulin kappa variable 1-5)
- IGL (immunoglobulin lambda locus)
- IGLL1 (immunoglobulin lambda like polypeptide 1)
- JCHAIN (joining chain of multimeric IgA and IgM)
- KRT15 (keratin 15)
- LASP1 (LIM and SH3 protein 1)
- MBNL2 (muscleblind like splicing regulator 2)
- MKKS (MKKS centrosomal shuttling protein)
- NOP56 (NOP56 ribonucleoprotein)
- NR2F2 (nuclear receptor subfamily 2 group F member 2)
- NRN1 (neuritin 1)
- NSFL1C (NSFL1 cofactor)
- NUP62 (nucleoporin 62)
- PCGF2 (polycomb group ring finger 2)
- PCLAF (PCNA clamp associated factor)
- PCNA (proliferating cell nuclear antigen)
- POU2AF1 (POU class 2 homeobox associating factor 1)
- PSMG1 (proteasome assembly chaperone 1)
- PUF60 (poly(U) binding splicing factor 60)
- RAE1 (ribonucleic acid export 1)
- RBCK1 (RANBP2-type and C3HC4-type zinc finger containing 1)
- RIN2 (Ras and Rab interactor 2)
- RNPS1 (RNA binding protein with serine rich domain 1)
- RPL27A (ribosomal protein L27a)
- RPS11 (ribosomal protein S11)
- S100A7 (S100 calcium binding protein A7)
- S100A9 (S100 calcium binding protein A9)
- SLC35F2 (solute carrier family 35 member F2)
- SLC38A2 (solute carrier family 38 member 2)
- SLC43A3 (solute carrier family 43 member 3)
- SNRPB (small nuclear ribonucleoprotein polypeptides B and B1)
- SNRPB2 (small nuclear ribonucleoprotein polypeptide B2)
- SOX4 (SRY-box transcription factor 4)
- SPINK1 (serine peptidase inhibitor Kazal type 1)
- SRSF1 (serine and arginine rich splicing factor 1)
- STUB1 (STIP1 homology and U-box containing protein 1)
- TARS1 (threonyl-tRNA synthetase 1)
- TLE1 (TLE family member 1, transcriptional corepressor)
- TM9SF3 (transmembrane 9 superfamily member 3)
- TMEM97 (transmembrane protein 97)
- TNPO1 (transportin 1)
- TOX3 (TOX high mobility group box family member 3)
- TUBA4A (tubulin alpha 4a)
- TXLNA (taxilin alpha)
- UBE2I (ubiquitin conjugating enzyme E2 I)
- WDR6 (WD repeat domain 6)
- XBP1 (X-box binding protein 1)
- YWHAB (tyrosine 3-monooxygenase/tryptophan 5-monooxygenase activation protein beta)
- YWHAE (tyrosine 3-monooxygenase/tryptophan 5-monooxygenase activation protein epsilon)
